Neurogenesis-related Gene Module From Cerebral Cortex PMID18849986
Homo sapiens, Enrichr library HDSigDB Human 2021

Study: PMID:18849986
Set type: gene signatures collected for Huntington's disease research
Resource: https://www.hdinhd.org/

Genes (19):
- IL12RB2 (interleukin 12 receptor subunit beta 2)
- GABRA5 (gamma-aminobutyric acid type A receptor subunit alpha5)
- CD24 (CD24 molecule)
- NIT2 (nitrilase family member 2)
- PLXNC1 (plexin C1)
- ANKRD6 (ankyrin repeat domain 6)
- GLOD4 (glyoxalase domain containing 4)
- SNX7 (sorting nexin 7)
- TUBB2A (tubulin beta 2A class IIa)
- TCEAL1 (transcription elongation factor A like 1)
- NSG2 (neuronal vesicle trafficking associated 2)
- ZNF235 (zinc finger protein 235)
- HMGCS1 (3-hydroxy-3-methylglutaryl-CoA synthase 1)
- PTPRR (protein tyrosine phosphatase receptor type R)
- RNF2 (ring finger protein 2)
- PARP2 (poly(ADP-ribose) polymerase 2)
- PID1 (phosphotyrosine interaction domain containing 1)
- TRPV2 (transient receptor potential cation channel subfamily V member 2)
- HTR2C (5-hydroxytryptamine receptor 2C)
